# PEX11A

Organism: Homo sapiens
Source: CM4AI KOLF21J CRISPRi Gene Perturbation Atlas, Harmonizome

Up-regulated genes (225):
GPR50, GPR35, PPP1R3G, HS2ST1, PCDHAC1, AGXT2, RFPL3, DEFB1, CIMIP1, PLA2G4D, RIN1, LRRC24, EFNB2, TMEM191B, ADGRL2, PTH2, TGM3, SH2D1B, C22orf31, GRAP, PITX2, CYP3A7, DUXB, QARS1, TRIM74,
IL1A, CNTN6, KRT72, AMIGO3, RFPL2, GFI1B, OR52P1, PSAPL1, OR6B1, SHANK1, SCN3A, ELAVL2, SLC44A4, CCDC6, BMP3, TTC24, CST7, MCHR2, CD79A, ALG10B, KLHL40, HMX1, SFTPB, GPRC5D, OR13A1,
VAX2, TXNDC15, NIP7, SOWAHB, TGM4, CFLAR, NUMB, RIMBP2, TUBGCP2, TRAFD1, NRN1, ABTB3, WDR64, MON1A, ROPN1B, RIMBP3C, DLG5, LILRB3, TRERF1, MROH6, HS3ST3B1, CDH5, PIGK, S100A1, THSD1,
GALNT15, CCR6, DTHD1, FFAR1, UGT2B4, TMIE, SQOR, BECN1, AKAP14, DGAT2L6, REP15, SPRR2F, LRRN4CL, BZW2, PRELP, CBL, HNF1A, WFDC8, DGCR6, PAQR8, MPL, MRC1, COL1A1, XPNPEP2, COPG2,
PXN, APOL1, MOBP, YOD1, MMP20, PHLDB3, STPG3, TLR6, GNA15, TMDD1, TMEM190, LIX1, GPR85, SELENOT, C5AR2, SPATC1L, PF4V1, USP12, DOT1L, LRTM2, CHRNA6, MAB21L1, UBE3C, PGBDF, FZD1,
SMPD1, GJD2, COL20A1, PROK2, TFCP2L1, REL, MICU2, JAG1, FUZ, MCCD1, SLCO1C1, MUCL1, APOL6, SLITRK6, ZNF736, AAMDC, PCDHB10, GALP, NLRP6, PLAAT2, FCRLB, KRTAP13-4, GSG1, SLC10A5, HAO2,
SLC23A3, FAM167A, TSPAN32, MDFIC2, ITGAL, CPNE6, GATA3, ANGPTL6, LOC124900192, PRAM1, SLC35G6, MED10, EHF, MAT2B, ELOVL7, KITLG, KLHL35, SSTR3, ACY3, ZNF280A, COLEC12, ZNF843, DEFB105A, NGB, PHOX2A,
CFB, TAT, SDSL, FGL1, SLC6A17, MYLK, ADAM7, PROX1, HRH1, SIDT1, LCN12, KNSTRN, CD3D, SELENOS, SOAT2, RAB41, ZNF541, SMIM5, OLFM4, KL, ATP13A5, TRMT44, ADA, RGS11, ITPKA,
SELPLG, P2RY13, HAVCR1, PYGB, CES4A, DYNLT4, CCL27, BTNL3, RAB14, MTRF1L, PSTPIP1, ADAMTS19, ZMYND15, SOX14, LAMP5, LRRC36, TMEM235, SS18L1, CIBAR1, PCDHA8, GOLGA6B, PRSS54, RBMXL3, NLRP14, CD28
